BRD-K70161581_-666_HEPG2_6.0_h_10.0_um
Homo sapiens, Harmonizome dataset LINCS L1000 CMAP Signatures of Differentially Expressed Genes for Small Molecules

Set type: small molecule perturbation
Association: gene-small molecule associations by differential expression of gene following small molecule perturbation
Measurement: gene expression by L1000 assay

Increased expression (75):
1060P11.3, AEBP1, AGR2, AK4, ALDOA, ALDOC, AMIGO2, BHLHE40, BHLHE41, BNIP3, BNIP3L, CA9, CD24, CDKN1A, COL11A1, COMP, COXFA4L2, DDIT4, DEPP1, DPYSL3, EDEM1, EGLN3, ENO2, EPYC, EXOSC4,
FHL1, FRY, GADD45B, GBE1, GLRX, GPX3, GRB10, HILPDA, HK2, IGFBP3, IL6, INSIG2, JMJD6, KDM3A, LOX, NDRG1, NEFL, P4HA1, PDK1, PGK1, PKM, PLAU, PLCB4, PLOD2, PRAME,
PXDN, RCAN1, RNMT, SC5D, SCD, SERPINE1, SESN1, SKAP2, SLC16A3, SLC2A1, SLC2A3, SLC6A8, SNX10, SPAG4, STC1, SULF1, TIMP3, TMEM45A, TNFAIP6, TNFSF4, TNIP1, TXNIP, VEGFA, VIM, VLDLR

Decreased expression (22):
ABAT, AGT, ALDOB, CCNF, CDC25B, COL3A1, CPA3, CPS1, CXCL13, FGA, FGB, FGG, FGL2, KIF20A, MBOAT7, NRCAM, PBK, PLK1, PUDP, PXMP2, SERPINA3, UBE2C
